Organism: Homo sapiens
Source: Enrichr library LINCS L1000 Chem Pert
Set type: genes differentially expressed after treatment with a drug or compound
Resource: https://clue.io/

Up-regulated or higher (50):
- ABCA8 (ATP binding cassette subfamily A member 8)
- ALDH1A3 (aldehyde dehydrogenase 1 family member A3)
- CAVIN2 (caveolae associated protein 2)
- CCN2 (cellular communication network factor 2)
- CDH11 (cadherin 11)
- CELF2 (CUGBP Elav-like family member 2)
- CLEC3B (C-type lectin domain family 3 member B)
- COL6A3 (collagen type VI alpha 3 chain)
- CRISPLD2 (cysteine rich secretory protein LCCL domain containing 2)
- CYBA (cytochrome b-245 alpha chain)
- CYP1B1 (cytochrome P450 family 1 subfamily B member 1)
- DCLK1 (doublecortin like kinase 1)
- DCN (decorin)
- DUSP6 (dual specificity phosphatase 6)
- ELOVL5 (ELOVL fatty acid elongase 5)
- EMP1 (epithelial membrane protein 1)
- EPAS1 (endothelial PAS domain protein 1)
- F2R (coagulation factor II thrombin receptor)
- GABRP (gamma-aminobutyric acid type A receptor subunit pi)
- HTATIP2 (HIV-1 Tat interactive protein 2)
- IFITM2 (interferon induced transmembrane protein 2)
- IGHM (immunoglobulin heavy constant mu)
- IGKV1-5 (immunoglobulin kappa variable 1-5)
- KLF9 (KLF transcription factor 9)
- LAMP5 (lysosome associated membrane protein 5)
- LAPTM4B (lysosomal protein transmembrane 4 beta)
- LDHB (lactate dehydrogenase B)
- LPAR1 (lysophosphatidic acid receptor 1)
- LUM (lumican)
- MARCKS (myristoylated alanine rich protein kinase C substrate)
- MT1E (metallothionein 1E)
- MXRA5 (matrix remodeling associated 5)
- NOTCH1 (notch receptor 1)
- PDGFRA (platelet derived growth factor receptor alpha)
- PLS3 (plastin 3)
- POSTN (periostin)
- PSAT1 (phosphoserine aminotransferase 1)
- RGS5 (regulator of G protein signaling 5)
- SFTPA2 (surfactant protein A2)
- SFTPB (surfactant protein B)
- SLC43A1 (solute carrier family 43 member 1)
- SOCS2 (suppressor of cytokine signaling 2)
- SPRY2 (sprouty RTK signaling antagonist 2)
- SQSTM1 (sequestosome 1)
- SRPX (sushi repeat containing protein X-linked)
- STOM (stomatin)
- TACSTD2 (tumor associated calcium signal transducer 2)
- TGFBR2 (transforming growth factor beta receptor 2)
- TGFBR3 (transforming growth factor beta receptor 3)
- TMEM204 (transmembrane protein 204)

Down-regulated or lower (24):
- CA12 (carbonic anhydrase 12)
- EXOSC4 (exosome component 4)
- CXCL10 (C-X-C motif chemokine ligand 10)
- NMU (neuromedin U)
- PI3 (peptidase inhibitor 3)
- CADM1 (cell adhesion molecule 1)
- HMOX1 (heme oxygenase 1)
- CHN2 (chimerin 2)
- IL1R2 (interleukin 1 receptor type 2)
- H3-3B (H3.3 histone B)
- ELP1 (elongator acetyltransferase complex subunit 1)
- LYZ (lysozyme)
- TNNT1 (troponin T1, slow skeletal type)
- AHNAK2 (AHNAK nucleoprotein 2)
- JAG1 (jagged canonical Notch ligand 1)
- ACSL1 (acyl-CoA synthetase long chain family member 1)
- SDC2 (syndecan 2)
- NPTX2 (neuronal pentraxin 2)
- DNAJC15 (DnaJ heat shock protein family (Hsp40) member C15)
- PXMP2 (peroxisomal membrane protein 2)
- SHB (SH2 domain containing adaptor protein B)
- SERPINA1 (serpin family A member 1)
- CEBPA (CCAAT enhancer binding protein alpha)
- IPO13 (importin 13)

Gene list: LJP008 HEPG2 24H-dasatinib-3.33
